# CPC008 HT29 6H-mls-0435542.0001-10.0

Organism: Homo sapiens
Source: Enrichr library LINCS L1000 Chem Pert
Set type: genes differentially expressed after treatment with a drug or compound
Resource: https://clue.io/

Up-regulated or higher (10):
AMZ2, ATXN7L1, C5, CCHCR1, DHRS12, HSPH1, IGHM, MELK, MNAT1, PIN1

Down-regulated or lower (16):
APOA1, BBIP1, BRAP, DUT, HUNK, HUS1, IL16, NEU2, NFKBIE, NFX1, NRXN2, PPFIBP2, PRDM5, PTPRC, PVR, ZNF91
